Organism: Homo sapiens
Source: Enrichr library LINCS L1000 Chem Pert
Set type: genes differentially expressed after treatment with a drug or compound
Resource: https://clue.io/

Up-regulated or higher (38):
- ACAT2 (acetyl-CoA acetyltransferase 2)
- ACTL7A (actin like 7A)
- APOA1 (apolipoprotein A1)
- APOC4 (apolipoprotein C4)
- APOD (apolipoprotein D)
- APOE (apolipoprotein E)
- ARID1A (AT-rich interaction domain 1A)
- ASGR2 (asialoglycoprotein receptor 2)
- ASH1L (ASH1 like histone lysine methyltransferase)
- ATP6V0A2 (ATPase H+ transporting V0 subunit a2)
- ATXN10 (ataxin 10)
- BMP3 (bone morphogenetic protein 3)
- BRCA2 (BRCA2 DNA repair associated)
- CALU (calumenin)
- CD40 (CD40 molecule)
- COPZ2 (coat protein complex I subunit zeta 2)
- EHD1 (EH domain containing 1)
- IL22RA1 (interleukin 22 receptor subunit alpha 1)
- ITGB3 (integrin subunit beta 3)
- JUN (Jun proto-oncogene, AP-1 transcription factor subunit)
- NEU2 (neuraminidase 2)
- NOS3 (nitric oxide synthase 3)
- NOX4 (NADPH oxidase 4)
- NPAS1 (neuronal PAS domain protein 1)
- NPR2 (natriuretic peptide receptor 2)
- NPTN (neuroplastin)
- NR2F6 (nuclear receptor subfamily 2 group F member 6)
- NUBP2 (NUBP iron-sulfur cluster assembly factor 2, cytosolic)
- PHC1 (polyhomeotic homolog 1)
- PKLR (pyruvate kinase L/R)
- PMPCA (peptidase, mitochondrial processing subunit alpha)
- PNLIPRP2 (pancreatic lipase related protein 2 (gene/pseudogene))
- PTPRC (protein tyrosine phosphatase receptor type C)
- RARB (retinoic acid receptor beta)
- ST3GAL6 (ST3 beta-galactoside alpha-2,3-sialyltransferase 6)
- TCF12 (transcription factor 12)
- TCP10L3 (t-complex 10 like 3 (pseudogene))
- WSB2 (WD repeat and SOCS box containing 2)

Down-regulated or lower (24):
ABL1 AKIRIN2-AS1 AKR1A1 AMZ2 ARHGAP25 BABAM2 BTBD7 C2orf68 CAPNS1 CAPRIN1 DEFB1 DENR DTNA EID1 HAVCR1 KANSL1L NPR1 OXCT1 P4HA2 PCMT1 PRPF18 ZSCAN12 ZSCAN16 ZZEF1

Gene list: CPC020 PC3 24H-floxuridine-10.0
